CPC004 VCAP 6H-icilin-10.0
Homo sapiens, Enrichr library LINCS L1000 Chem Pert

Set type: genes differentially expressed after treatment with a drug or compound
Resource: https://clue.io/

Up-regulated or higher (26):
AP3S2, ARF1, ASH1L, ATP6V1D, BHMT, BID, C6orf62, CCNF, CDC42EP1, CEACAM1, CROCC, DAG1, DEPDC5, DNAJC2, DNAL4, FBXO9, HADHB, HEG1, HLA-DPA1, ITFG1, MRPL19, NCK2, PPP1R17, SBSPON, SINHCAF,
TBC1D31

Down-regulated or lower (50):
AASS ADAM17 AK2 ANKRA2 APOA1 ARHGAP12 BIRC5 BMP3 BRD3OS CCKBR CLEC1B CLN5 CNOT7 COL4A3 CRB1 CSGALNACT2 CTSB DTNA HAVCR1 HAX1 HBB HDLBP HTR5A ID4 IFNGR1
IGHM ITGA2 KCNQ2 LAMB4 NEU2 NPAS1 NPAS2 NRF1 OR10J1 PLEKHH3 PPP1R14B PRAF2 PRMT8 RBKS RPAP1 TAF4 TAF6 TALDO1 TANC2 TBC1D1 TCF12 TRPV6 WNT7A WSB2 ZNF669
